# Genes Down-Regulated In Cerebellum Of 5 Week Old ATXN1[82Q] Vs WT GSE122099

Organism: Mus musculus
Source: Enrichr library HDSigDB Mouse 2021
Set type: gene signatures collected for Huntington's disease research
Resource: https://www.hdinhd.org/

Genes (553):
Aar2, Aatf, Abhd6, Ablim2, Acsl4, Actg1, Actr3, Acvr1c, Adam23, Adamts3, Adprhl1, Aff1, Agfg1, Agfg2, Ajap1, Ak5, Akain1, Akirin1, Aldoc, Amz1, Ankrd33b, Anks1b, Ap1ar, Ap2b1, Arap1,
Arap2, Arhgap20, Arhgap26, Arhgap31, Arhgap32, Arhgap5, Arhgef19, Arhgef33, Armh4, Arpc5l, Asb4, Asph, Astn2, Atl2, Atp1a3, Atp1b1, Atp2a2, Atp2a3, Atp2b2, Atp6v1g2, Atrnl1, B3galnt2, B3gat1, B3glct, B3gnt5,
B4galnt3, Baiap2, Banp, Bcar1, Bcl11a, Bcl2l1, Bdnf, Bean1, Bend6, Birc2, Bmp8a, Btbd10, Bzw2, Cabp7, Cacna1g, Cacna2d2, Cacnb2, Cacnb4, Cacng2, Calb1, Calm1, Calm2, Camk2a, Cap2, Capn10,
Casp9, Casq2, Ccdc106, Ccdc107, Ccdc50, Ccdc92, Cck, Ccm2, Ccno, Cdc20, Cdc42ep4, Cdk16, Cdk5r2, Cds1, Cep104, Cep126, Cep72, Cep76, Cerk, Cfl1, Chn1, Chn2, Chrdl1, Chst8, Cldnd1,
Clec2l, Clmn, Clstn2, Clstn3, Cmpk1, Cmya5, Cnih2, Cntn3, Col18a1, Col2a1, Col4a1, Col5a1, Corin, Coro2b, Cox4i2, Cox6b2, Cpeb1, Cpne9, Creg1, Crkl, Crlf1, Csad, Csdc2, Ctsl, Cttnbp2,
Cyp27a1, Cystm1, Cyth3, Dach1, Dagla, Dap, Dbndd1, Dbndd2, Dcun1d5, Dgkg, Dgkh, Dgkz, Dipk1b, Dipk2a, Diras2, Dlg2, Dlgap4, Dmd, Dner, Doc2b, Dolpp1, Dpp10, Dpy19l3, Dusp10, Dusp4,
Dusp6, Dyrk3, Ebf1, Ebf2, Ece1, Eef1akmt1, Elfn2, Elmo1, Elovl2, Epor, Eps8l2, Erg28, Erp29, Espn, Etv1, Etv4, F2r, Faap100, Fam107b, Fam117a, Fam131a, Fam13b, Fam168b, Fam174b, Fam184b,
Fam222a, Fam78b, Far2, Fbln7, Fbxl22, Fem1c, Fgd3, Fgf11, Fgf7, Fndc4, Foxk1, Foxk2, Foxp4, Gabbr1, Gabbr2, Gabra1, Gad1, Gal3st3, Garnl3, Gas1, Gask1b, Gchfr, Gcnt1, Gde1, Gdf11,
Gdpd1, Gfod1, Gfod2, Gnai1, Gnal, Gnao1, Gnaq, Gng13, Gpm6b, Gpr37l1, Gpr63, Gprc5b, Gria3, Grid2, Grid2ip, Grik1, Grik4, Grm1, Gskip, Hapln4, Hdc, Heatr5a, Hes3, Hipk3, Hk2,
Hmcn1, Homer3, Hopx, Hpca, Hpcal1, Hrh3, Hspa12a, Hspa14, Htr1b, Htra1, Icmt, Id2, Idi1-ps1, Ier3, Ift57, Igfbp5, Impg2, Inhbb, Inpp1, Inpp4a, Inpp5a, Inpp5e, Insyn1, Ipo5, Itgb1bp1,
Itgb6, Itm2b, Itpka, Itpr1, Kalrn, Kcna6, Kcnab1, Kcnc3, Kcng4, Kcnip1, Kcnip4, Kcnma1, Kcnmb4, Kcnq4, Kctd1, Kctd12, Kif3c, Kifap3, Klhl4, Ksr2, Lancl1, Large1, Larp1, Ldha, Lhpp,
Lhx1, Lhx5, Lingo3, Lingo4, Lmo2, Lmo7, Lpcat4, Lpgat1, Lrch1, Lrp8, Lrrc73, Lrrfip1, Lrrn2, Lrrtm3, Luzp2, Lyn, Map2k1, Map7d2, Mapre2, Mapt, Mdfi, Metrn, Mfap3l, Mfhas1, Mfsd12,
Mif, Miga2, Mlph, Mprip, Mpv17l2, Mrps25, Msmo1, Mtfr1l, Mtss1, Mttp, Mycl, Myo10, Myo18b, Myof, N4bp3, Narf, Necab2, Necab3, Nek2, Nell1, Neto2, Nexn, Ninl, Nlgn2, Nlrp10,
Nme2, Nog, Nomo1, Npr1, Nptn, Nptx1, Nptxr, Nr2f6, Nrk, Nrsn2, Nsg1, Nsg2, Nup93, Nwd2, Opn3, Orai2, Otoa, Paqr7, Parp1, Paxbp1, Pbp2, Pcdh20, Pcdha10, Pcdhac1, Pcdhac2,
Pcdhgc3, Pcp2, Pcp4, Pcsk6, Pdcl, Pde2a, Pde5a, Pde9a, Pepd, Per2, Pex26, Pgr, Phtf2, Pi4k2a, Pigs, Pigt, Pitpnm1, Pitpnm3, Pkp3, Plcb3, Plcb4, Plcd3, Plekhd1, Plekhg5, Plpp6,
Plppr2, Plppr5, Plxdc1, Pogk, Polr3k, Ppard, Ppm1j, Ppp1r14bl, Ppp1r16b, Ppp1r17, Ppp1r1b, Ppp4r4, Pptc7, Prkab2, Prkcd, Prkcg, Prkg1, Prmt8, Psd2, Ptch1, Ptchd4, Ptpn2, Ptprm, Ptprr, Pvalb,
Rab11fip4, Rab3d, Rasl11b, Rbm19, Rd3l, Rdh11, Reep2, Rgs7bp, Rgs8, Rheb, Rhobtb2, Rhod, Rhou, Rims4, Rmdn3, Rnf19b, Robo2, Rora, Rps17, Rps6ka3, Rspo3, Rtel1, Rtn1, Sack1d, Samd8,
Sbk1, Sccpdh, Scn1b, Scn2b, Scn4b, Sdc2, Sec61a1, Selenos, Selenow, Sema7a, Senp2, Septin11, Septin3, Septin4, Septin5, Septin7, Sestd1, Shank1, Shank2, Shisa6, Siah2, Skor2, Slc1a3, Slc1a6, Slc20a1,
Slc22a15, Slc35c1, Slc39a10, Slc41a3, Slc5a1, Slc66a2, Slc6a6, Slc9a3, Smim13, Smpx, Sorl1, Sowahb, Spag5, Spcs3, Spire1, Spns2, Spred1, Spred2, Spry4, Sptbn2, Srgap1, Srl, St6galnac6, Stac, Steap2,
Stil, Stim1, Stk17b, Strap, Strip2, Strn3, Susd4, Svil, Sybu, Sycp1, Syndig1, Syt7, Tacc1, Tafa3, Tdrkh, Tecr, Tex261, Tfg, Th, Thap12, Them6, Thy1, Thyn1, Tlnrd1, Tm6sf1,
Tmem123, Tmem158, Tmem164, Tmem200b, Tmem35a, Tmem38a, Tmem41a, Tmem59l, Tmem64, Tmem70, Tmprss2, Tmtc1, Tnc, Tollip, Tpm2, Trabd2b, Trappc5, Trib1, Trim16, Trim17, Trim37, Trim9, Trnp1, Trpc3, Tspan11,
Tspan13, Tspan14, Tspan5, Ttll4, Ttll5, Tuba4a, Tuba8, Tubb2b, Ubash3b, Ubl3, Unc13c, Usp3, Usp46, Usp6nl, Vapa, Vps26b, Vwa8, Wiz, Wnt3, Wsb2, Xk, Yif1b, Ywhah, Zbtb46, Zdhhc14,
Zdhhc5, Zfpm1, Zmat3

Study: GSE122099
